Gene list: BRD-K57282030_JW-7-24-1_SKBR3_3_h_1.11_um
Species: Homo sapiens
Database: Harmonizome dataset LINCS L1000 CMAP Signatures of Differentially Expressed Genes for Small Molecules
Set type: small molecule perturbation
Association: gene-small molecule associations by differential expression of gene following small molecule perturbation
Measurement: gene expression by L1000 assay

Increased expression (69):
- 1060P11.3
- ACTG2 (actin gamma 2, smooth muscle)
- ADIPOR2 (adiponectin receptor 2)
- AKR1B1 (aldo-keto reductase family 1 member B)
- AMIGO2 (adhesion molecule with Ig like domain 2)
- BNIP3L (BCL2 interacting protein 3 like)
- BTG1 (BTG anti-proliferation factor 1)
- BTG2 (BTG anti-proliferation factor 2)
- CBLB (Cbl proto-oncogene B)
- CD44 (CD44 molecule (IN blood group))
- CD9 (CD9 molecule)
- CDKN1B (cyclin dependent kinase inhibitor 1B)
- CHGB (chromogranin B)
- CSRP2 (cysteine and glycine rich protein 2)
- DCLK1 (doublecortin like kinase 1)
- DLK1 (delta like non-canonical Notch ligand 1)
- DUSP4 (dual specificity phosphatase 4)
- EGR1 (early growth response 1)
- ENPP2 (ectonucleotide pyrophosphatase/phosphodiesterase 2)
- F2RL1 (F2R like trypsin receptor 1)
- FOXO3 (forkhead box O3)
- GDF15 (growth differentiation factor 15)
- GPRC5A (G protein-coupled receptor class C group 5 member A)
- GRIA2 (glutamate ionotropic receptor AMPA type subunit 2)
- GULP1 (GULP PTB domain containing engulfment adaptor 1)
- H2AC6 (H2A clustered histone 6)
- H2BC5 (H2B clustered histone 5)
- HMGB2 (high mobility group box 2)
- HSPA2 (heat shock protein family A (Hsp70) member 2)
- IER3 (immediate early response 3)
- IGF2BP3 (insulin like growth factor 2 mRNA binding protein 3)
- IGL (immunoglobulin lambda locus)
- IRS2 (insulin receptor substrate 2)
- LGR4 (leucine rich repeat containing G protein-coupled receptor 4)
- MAFF (MAF bZIP transcription factor F)
- MBNL2 (muscleblind like splicing regulator 2)
- MYH11 (myosin heavy chain 11)
- NEFL (neurofilament light chain)
- NEFM (neurofilament medium chain)
- NT5E (5'-nucleotidase ecto)
- OSBPL10 (oxysterol binding protein like 10)
- PCSK1 (proprotein convertase subtilisin/kexin type 1)
- PLP1 (proteolipid protein 1)
- PLTP (phospholipid transfer protein)
- PSAP (prosaposin)
- PSD3 (pleckstrin and Sec7 domain containing 3)
- PTX3 (pentraxin 3)
- RGS10 (regulator of G protein signaling 10)
- RNF13 (ring finger protein 13)
- RSRP1 (arginine and serine rich protein 1)
- SNAP25 (synaptosome associated protein 25)
- SPRY2 (sprouty RTK signaling antagonist 2)
- SRPX (sushi repeat containing protein X-linked)
- SYBU (syntabulin)
- SYT1 (synaptotagmin 1)
- TAC1 (tachykinin precursor 1)
- TBC1D9 (TBC1 domain family member 9)
- TES (testin LIM domain protein)
- TFF3 (trefoil factor 3)
- TFPI2 (tissue factor pathway inhibitor 2)
- TGIF1 (TGFB induced factor homeobox 1)
- TKTL1 (transketolase like 1)
- TRA2A (transformer 2 alpha homolog)
- TRBC1 (T cell receptor beta constant 1)
- TSC22D3 (TSC22 domain family member 3)
- TXNIP (thioredoxin interacting protein)
- WASHC4 (WASH complex subunit 4)
- WSB1 (WD repeat and SOCS box containing 1)
- ZBTB38 (zinc finger and BTB domain containing 38)

Decreased expression (36):
- S100A7 (S100 calcium binding protein A7)
- SERPINB3 (serpin family B member 3)
- SEPTIN11 (septin 11)
- KRT6B (keratin 6B)
- ANXA3 (annexin A3)
- PLAC8 (placenta associated 8)
- NPY1R (neuropeptide Y receptor Y1)
- FAS (Fas cell surface death receptor)
- DHCR24 (24-dehydrocholesterol reductase)
- VAT1 (vesicle amine transport 1)
- LAPTM4B (lysosomal protein transmembrane 4 beta)
- GABRP (gamma-aminobutyric acid type A receptor subunit pi)
- FGFR3 (fibroblast growth factor receptor 3)
- SELL (selectin L)
- CA2 (carbonic anhydrase 2)
- MRPS2 (mitochondrial ribosomal protein S2)
- ADO (2-aminoethanethiol dioxygenase)
- S100A9 (S100 calcium binding protein A9)
- KLK10 (kallikrein related peptidase 10)
- HSPA1A (heat shock protein family A (Hsp70) member 1A)
- S100A12 (S100 calcium binding protein A12)
- MYCN (MYCN proto-oncogene, bHLH transcription factor)
- PROM1 (prominin 1)
- CCND1 (cyclin D1)
- SERPINB5 (serpin family B member 5)
- ANPEP (alanyl aminopeptidase, membrane)
- FOXC1 (forkhead box C1)
- RBM15B (RNA binding motif protein 15B)
- CADM1 (cell adhesion molecule 1)
- LAMP3 (lysosome associated membrane protein 3)
- TACSTD2 (tumor associated calcium signal transducer 2)
- INPP5A (inositol polyphosphate-5-phosphatase A)
- PODXL (podocalyxin like)
- LYZ (lysozyme)
- CDC25A (cell division cycle 25A)
- FOLR1 (folate receptor alpha)
